Gene set: Pioglitazone_NCI-H1792
Species: Homo sapiens
Database: Harmonizome dataset Tahoe Therapeutics Tahoe 100M Perturbation Atlas
Description: Pioglitazone perturbation in NCI-H1792 cell line (Tahoe Therapeutics)
Set type: drug perturbation
Association: gene-drug perturbation associations by differential expression of gene following drug perturbation
Measurement: gene expression by RNA-seq

Increased expression (100):
AKAP12, HSP90B1, PCBP2, GPRC5A, HIF1A, SMAD3, CANX, HIVEP2, NAMPT, SOD2, KDM2A, EEF2, P4HA1, EFNA5, HSP90AB1, OS9, NAV2, GOLGA4, NGLY1, PDIA3, ABCA1, MYH9, OGA, ESYT2, TTC3,
CTNND1, TRIO, PRELID2, FLNB, USP34, DSCAM, PPFIBP1, HNRNPA1, HNRNPU, FAM13A, ARRDC3, GRB10, UBR5, ITCH, YEATS2, KMT2C, ELL2, RBMS3, FHIP1A, SEC23A, ITGB1, PLOD2, ATP13A3, PFKP, TGM2,
APLP2, ERO1A, AGAP1, RAB8B, CEP250, DLG1, PABPC1, ESCO1, YTHDC1, PIAS2, FNDC3B, KANSL1, DOCK5, SCD, DYNC1H1, PICALM, NBAS, HERC4, AKAP13, LIMCH1, NPC1, KTN1, UBA6, PRRC2C, UACA,
RUNX1, TM4SF1, PFKFB3, TP53BP1, GANAB, SETD5, NEDD4L, GOLGA2, CD109, AHR, RICTOR, ANKRD36, CSDE1, PPP1R15A, SBF2, MYO1B, PDE8A, RARB, UBR4, TNIP1, HDAC9, VEGFA, SAMD4A, GIGYF2, TAF15

Decreased expression (100):
GAPDH, TMSB10, VIM, FTL, RPLP1, GLCCI1, SERPINE2, FTH1, PTMA, NRG1, CD55, IER3, RPS19, RPL35A, TIMP1, CDH13, MT2A, HSPA5, RPS21, PITPNC1, EGR1, RPS6, STC1, NTN4, DDIT3,
RPL36, CD44, RPLP0, RPL28, HMGA2, S100A10, RPL34, S100A6, DPYD, MARCKS, GNAS, SLC38A1, DNAJC1, LOC102724023, CAMK1D, RPL23, RPL37A, RPL37, HMGA1, RPLP2, GLIS3, SEMA3A, GRIK5, RPL32, RPS24,
RPL30, RPS25, RPL19, ACTG1, TMSB4X, RPS5, SOS1, SYT1, RPS12, LOC112694756, HLA-B, RPS16, ABL2, RPL31, ANKRD28, RABGEF1, MTSS1, ZNF804A, CYP1B1, RPL9, CDK14, RPS29, RPS14, EDIL3, PNRC1,
B2M, RPL27A, RPS8, TGFB1, PRRX1, RALY, TMEM131, TPT1, MAP1B, STAT1, RPS20, MORF4L2, SAMD9, PTGS2, ATP2B1, NRP1, MX2, MKLN1, RASAL2, STXBP5, FOSB, TNNC1, IFI6, RPS3, RPS23
